Gene list: DPAGT1
Species: Homo sapiens
Database: Harmonizome dataset LINCS L1000 CMAP CRISPR Knockout Consensus Signatures
Description: dolichyl-phosphate (UDP-N-acetylglucosamine) N-acetylglucosaminephosphotransferase 1 (GlcNAc-1-P transferase). The protein encoded by this gene is an enzyme that catalyzes the first step in the dolichol-linked oligosaccharide pathway for glycoprotein biosynthesis. This enzyme belongs to the glycosyltransferase family 4. This protein is an integral membrane protein of the endoplasmic reticulum. The congenital disorder of glycosylation type Ij is caused by mutation in the gene encoding this enzyme. [provided by RefSeq, Jul 2008] (NCBI Entrez Gene Database, 1798)
Link: https://ncbi.nlm.nih.gov/gene/1798
Set type: gene perturbation
Association: gene-gene associations by differential expression of gene A following perturbation of gene B
Measurement: gene expression by L1000 assay

Increased expression (249):
CHI3L1, GPNMB, DHRS2, HPGD, TSPYL5, AKR1C2, MBL2, PDE4DIP, AMIGO2, CXCL5, SCG5, APOD, DLK1, PEG3, KRT19, BST2, SEMA3C, MYBPC1, FTH1, HERC6, MT1M, ALDH1A1, TUBA4A, EREG, TLCD3A,
RNASE1, ANPEP, STK25, IL32, SLC38A1, LGR5, VTCN1, SST, AKR1C3, IFI35, GOLGA8A, SPINK1, ISG15, AKR1B1, TFPI2, HSD17B2, TNFAIP6, GLS, ITPR3, SLC25A14, RNPS1, C3, MAGED1, AKR1C1, IL1R1,
NCAM1, PFN2, ARID4A, FBN2, EFNB2, SFN, DYNC1LI2, SNAP25, BTG2, MFAP5, ADGRL2, CCL20, NPY, XIC, GNG11, COQ8A, ANGPTL4, ABCC3, TES, PTN, STK26, SFRP1, MICAL2, CFB, SYNE1,
GBP2, UBE2L6, XAF1, UCHL1, ANXA4, KRT14, MDK, CCN3, ZNF432, CXCL8, CLGN, IFI6, IRS1, PRKCZ, GLA, PRKAR2B, TNNI2, SKIC2, PERP, KRAS, PEG10, SRC, NEU1, TXNDC9, GAREM1,
SGCE, PDGFRL, RELB, NDP, TMBIM1, PDLIM4, NOTCH2NLA, OAS1, KANK1, KLHL21, HSPA1A, PIM1, ACADVL, ID1, PROM1, UPK1B, KLHL41, TSPAN13, KDELR3, SLN, CREB1, TNS3, SLC2A6, DSP, TFF2,
IGFBP6, IFRD1, CRYAB, RTN3, TPSAB1, THBS4, NFKBIE, SYNM, APOL1, MX1, ZSCAN18, S100A8, CAMKK2, PPL, CADM1, AK1, GPX7, KEAP1, SNRNP70, BEX1, TMEM147, STC2, KRT23, MCUB, CDC34,
FAM30A, SERPINB2, ACTA1, NUPR1, RABAC1, NIT1, FKBP11, CALR, PPIF, ARMCX1, GTF2IRD1, NAV3, PLBD1, FAM110B, PENK, ZNF593, ELF4, CACNA1A, HDLBP, YARS1, NRCAM, ATP6V0A1, GRIA2, CTSZ, CEBPA,
TBL2, PLEKHF1, LDOC1, IFI44L, PPP1R3C, ENTPD6, CHAC1, MYO6, FKBP1B, WTAP, EML3, MINK1, TSPO, MMP1, PRDX4, AGAP1, MT1E, RERE, AHNAK2, MAP2K2, RAP1GAP, MYBPC2, PDGFD, PIK3R1, GCNT3,
UAP1, ADCY2, CTSE, FUCA1, CEBPB, TNNC1, HYOU1, USO1, TENM4, DDR2, TCEAL4, KMT5B, CTSB, PLXNB2, MIR22HG, RHBDF1, CD38, BRINP1, TNNT3, USP47, DRAP1, PDZRN3, LONP1, SLC39A14, TENT5A,
TNNC2, MYL2, GSAP, FXYD6, SHFL, IDO1, PLAAT1, SLC7A1, PLAAT4, JMJD6, KRT7, ELF5, INA, DEPTOR, SPART, GZMB, CAPRIN2, ZIC1, HES1, PLPP2, DKFZP586I1420, CKM, FOXO4, STX4

Decreased expression (250):
SLC25A46 SORD RB1 SPARC CEACAM5 CHP1 RGCC HSD11B2 WFDC1 PALLD NID1 SLC27A2 PCNA EIF2S3 ABHD10 RPS4Y1 RCBTB2 CCL14 ADAT1 LPAR6 KCTD12 LRP4 ARHGDIB VPS28 CD93
NREP CPOX CEACAM6 SKIC8 ARPP19 LEF1 MSLN ATG3 CLDND1 KIF20A CD99 NR2F2 RHOB CLIC5 TDP1 PWP1 ATP6V0A4 ZW10 PODXL SRP72 TLR4 ITGA6 UPB1 CRK MCAM
CCN2 GUSBP3 SELL SCNN1A ESD ITPRID2 MPO CYP1A1 HLA-DPA1 TACSTD2 TBXA2R RNASE6 TIMP3 CD44 ATAD2 PDIA3 FLNA HIRA KLK6 GNPTAB CD200 CALD1 IVNS1ABP CCNE2 SET
GRB7 CYTL1 GTF2H2B AQP3 DCK PIP5K1A TBX2 IGFBP2 PGAM1 GATC MPHOSPH8 TNFSF10 F2R RMND1 MSMB NUDT4 MAP2K6 ASAP1 RRM2 MAP7 ZKSCAN1 OSBPL11 ABHD17B WASHC4 RGS5
RAD23B CLEC11A CEP68 GALNT6 BPHL SRGN CRYBG1 EXO1 LMNB1 TMPO ANOS1 PRIM1 ADI1 DHFR MTARC2 EIF1AY CHST15 CETN2 PRKACB UMOD ZNF185 TAF9B MTUS1 CNOT8 LCP2
GLUD2 GLTP PAH DEGS1 CASP10 PCLAF HLA-DRA DLST SLC35A5 TFF1 EIF3E CSRP2 CA2 ADIRF RBBP4 MAT2B PLEKHA1 OSBPL8 NUDT21 KDM5D RGS10 DPYS UNG SLC25A5 ZNF652
ARHGAP29 MSMO1 COG2 GPRC5A ID3 TARBP1 TOMM20 WDR26 HYAL1 SDHD TNFSF13B CLMN ACTA2 STOM BACE2 PCTP DCAF10 LITAF EPHB2 ALDH1B1 ACKR3 NPM1 ACOX2 LAMC3 MED6
RPL14 PHACTR4 DHTKD1 NHERF1 CAST CRIP1 PAK1 MICB CCL17 MYO1B OGDHL DLEU1 S100A10 ZMAT3 CST5 COMMD10 RXYLT1 UBXN7 ARPC3 CXADR ORC1 EXOC5 NUP37 RAB21 UBE2G2
GPM6A PTBP3 PCBP2 IFI16 ACAT2 GNAQ BGN METAP2 DBT CCNB1IP1 MAGT1 CHPT1 GANAB F12 DAXX CFI MMP12 MNDA HOXB9 GNA13 UBE2C OGFOD1 GLCE CRIP2 EXPH5
GPSM3 PCYOX1 HSD17B6 SNRK OXA1L FSCN1 ARHGEF3 CHD1 ARNT2 ANKS1B JCHAIN MRPL42 DNTT CEMIP ST13 CYP4A11 LRRC37A3 FERMT2 RAB4A STK10 CLNS1A PTEN FKBP4 CRABP2 MMP11
